# STEAP1

Organism: Homo sapiens
Source: Harmonizome dataset CM4AI KOLF21J CRISPRi Gene Perturbation Atlas
Set type: gene perturbation
Association: gene-gene perturbation associations by differential expression of gene A following perturbation of gene B
Measurement: gene expression by RNA-seq

six transmembrane epithelial antigen of the prostate 1. This gene is predominantly expressed in prostate tissue, and is found to be upregulated in multiple cancer cell lines. The gene product is predicted to be a six-transmembrane protein, and was shown to be a cell surface antigen significantly expressed at cell-cell junctions. [provided by RefSeq, Jul 2008] (NCBI Entrez Gene Database, 26872)

Increased expression (262):
GDF10, ADAMTSL2, SLC7A9, TG, BHLHA9, RERGL, ASPA, LRRC74A, CHRNA6, TRAF3IP3, UROC1, TRPM5, FBXO40, TMPRSS11F, CCDC87, CATSPERZ, STEAP4, OC90, SIGLEC7, EMCN, TMEM150B, ARHGAP40, BTN1A1, LRRC8C-DT, B3GNT3,
CXorf65, KNG1, CCL5, GJB3, CYP4A11, C8orf48, TINAGL1, SLC35G5, MILR1, RRAD, GFRA3, AZGP1, NRAP, CELA3B, FBXL8, OTUD6A, GJB1, NLRP10, GMFG, EDDM3A, ARRDC5, RGPD3, PSCA, MAGED4, SHE,
BMP5, TNFRSF4, LY6G6F, TRPV5, FFAR4, UCP3, PAX8, ANKK1, SIGLEC9, RSPO3, OPRL1, GIMAP2, SLC39A5, ATG101, GPR52, KRABD1, MCHR1, PRRC1, CLDN16, FIMP1, CEACAM8, C1QTNF9B, CYLC2, PCP4L1, IMPG2,
HTR3B, GATA3, GBP6, PTH1R, COXFA4L3, SPMIP11, ZNF593OS, HOATZ, H2AC1, SPDYE9, MPIG6B, CFAP157, CCN6, H1-6, CES4A, MS4A5, LTK, PRG4, ATP13A4, ISM2, ARHGDIB, P2RY2, GJA4, SIX2, FAM90A26,
RNF17, CSRP3, CARD18, FAM180A, IZUMO1, TRIM60, GDF9, PCK1, PGLYRP2, SBSN, S100B, TFEC, ADGRG1, ZIC4, CBLN3, ANXA10, WNT11, MS4A4A, CPLX4, CLCA1, ZNF132, KRTAP5-10, CNTF, NCR3, SYNE3,
KRT222, NOX1, PRH2, GNA15, TMEM132E, RAP1B, MLC1, FGF10, HMGB4, PRSS57, SH2D1A, PSG3, KRT13, CPO, KLHL41, TDRD10, THBD, PTPN20, UTS2B, P2RX2, KLK11, EPGN, TEX12, SAMD7, CYP26B1,
PRF1, CLEC18C, DLX2, FAM177B, ZNF511, CBX8, C22orf42, DRD2, MCCD1, GALNTL5, SST, APOL3, DSPP, LMX1B, LPO, PSD2, ABRA, DBH, CXorf58, ASCL2, C5orf46, PASD1, FAM81B, WNT10B, GOLGA8N,
ANKRD2, GYS2, FXYD4, LOC102724877, BANF2, SYT5, ATP6V0D2, RNASE9, IL23R, SP9, CA1, TMEM236, ARHGEF15, SHD, BSN, MEIS1, SEMA4G, CKM, MPDU1, FGD1, MAP7D1, NEURL2, KHK, PPP4R3A, CCDC102A,
SNX7, CIP2A, RFESD, NKD2, PPM1H, IPO8, PSMB4, RAB9A, ZNF169, CLCNKB, CEP43, PHF8, MPHOSPH8, PPHLN1, NIT2, VPS13B, ZNF521, PTGER4, BTAF1, NIPAL4, AGBL1, TOP3B, NLRP1, NOL10, ARMH4,
CDHR3, ADCY9, SGMS2, PCDHGA10, ERP44, C8orf33, SLC4A2, UBE2M, KAZN, THEM4, CMSS1, AGAP5, FOSL2, CD320, NDUFA10, C3orf70, TNFRSF11B, SLC2A4, RNF38, ZNF789, ABHD2, ZNF275, LIG3, PIGC, CFAP57,
FUBP3, SPEN, CASZ1, CCDC121, TOM1L2, C1QTNF1, LCP1, OR10A2, CEL, TMC2, TMPRSS11E, ROM1

Decreased expression (93):
CD164L2, PLXDC1, FCGR2A, LRRC55, ACP4, RNF168, PDZD9, CSTL1, GYPB, SMIM47, OVCH1, ASCL5, SERPINE1, NPY, C9orf43, PARVG, NHLRC1, TLE6, PRB4, P2RY8, OVGP1, IGFL4, TNNI1, TGM7, FITM1,
DND1, FOSB, PCDHGB2, ARHGEF38, NEK6, MTAP, PRPF8, RPA1, UCMA, TXNIP, CHL1, MINDY4, CNOT2, FBXL13, ARL5A, DECR1, RSPH1, ADAM21, SP100, IL4I1, KDM4B, PNLDC1, ST8SIA4, APC2, RFC2,
PUDP, DTX3, PLEKHH1, DKC1, FRAT1, TMC6, MOK, WBP2NL, TRAM1L1, VPS9D1, MTNR1A, ZNF311, SFPQ, FMO3, DUSP26, C17orf75, NLGN3, SLC25A42, COQ7, MKX, SOHLH2, MON1B, PXMP2, ATG2A, YKT6,
USP36, MCM6, NPR1, MEMO1, TMED1, DUS1L, PUM1, RLIM, FHIP2B, MAP1B, PET117, GMPR2, ZBTB4, ERH, FAM163B, DDX19B, MSI2, FAM114A1
